Organism: Homo sapiens
Source: LncRNA2Target, expression changes after lncRNA knockdown or overexpression

Genes that go up (519):
MELK, LINC01666, ZNF655, GPRC5A, CRYBA1, SEC61A1, H2BP6, IARS2, NUP50, LINC01033, RN7SKP253, TRIM41, APOBEC3B-AS1, CIMIP6, FCF1P1, MTATP6P18, UBE3AP2, LINC00315, MIR661, JTBP1, SYNGR4, HSPD1P3, NPIPA5, TGIF2P1, RSL24D1P1,
CUX1, DDX11L2, GCSHP1, INHA, OGFRL1, TRBV20OR9-2, FENDRR, SNRPGP2, HMGB3P21, RN7SL825P, LUCAT1, HSFX4, BIK, OLR1, NFKB1, SERPINB8P1, UBA2, TRAPPC2P2, ADAM12, RNY3P7, KRT18P40, CYP21A2, SNORA22C, RPL35AP26, PRPH,
BCAP31P1, ALOXE3, VCPKMT, SPANXB1, AHNAK, MIR7974, FGF2, RNU2-23P, MIR3149, ATP4B, ALG1L14P, MIR3121, BTBD6P1, ANKRD42, ARHGAP31-AS1, RN7SKP78, HMGB3P1, LINC01716, ASPRV1, ACTG1P9, NT5DC3, SLITRK3, RNU1-44P, FLNB, COPS2,
ODC1, OR52W1, LINC00865, CFAP73, IWS1, RPL24P2, EIF1AX-AS1, CACNA2D3-AS1, CYP4F35P, RNU4ATAC16P, KIR3DL2, NDUFA8P1, GCOM1, UBC, MIR370, SSX3, AHCYP2, RNU7-19P, TREML1, RN7SKP20, API5, BZW1P2, MKI67, MIR4652, ADH1C,
IGHE, LINC01539, RNU6-1128P, HNRNPCP4, ZZEF1, ZHX1-C8orf76, WIZP1, VAV3-AS1, ADCY9, LINC02125, OR6P1, OR1AB1P, ABL2, TRIM25, CNOT7P1, SNHG1, OR1AA1P, ZSCAN4, ATP6V1G3, ACBD6, SLC7A2, IGLV1-41, ARHGAP22, WDR36, ADAMTS14,
RNR2, OR2M3, MIR381, TMX3, ITGB5-AS1, PHB1P10, BANF1P3, MIR1972-1, CXCL2, RPL3P8, RN7SL11P, EDNRB, OR2T1, MTND5P25, MIR3161, MIR5739, TRMT2B, RN7SL62P, POU1F1, TEX46, MARK3P3, MTND5P42, NUP155, MIR135A1, USP14,
MIR4448, RPL7P2, NHLRC4, SMR3B, PMS2P1, RNU6-2, MRAP, RNA5SP488, RNU2-48P, BTK, HSPE1P26, HERC2, MIR339, RMST, MTND3P23, RN7SL221P, SFT2D2, RSPO2, MIR4260, LINC01721, S100B, CSTA, HNRNPA1P33, PSG8, GJA6P,
ABT1P1, PSMC1P4, SPON1-AS1, MIR6776, MMP25-AS1, RBBP4P4, RN7SL423P, SPEM3, HYMAI, MTND3P17, LINC00570, RNA5SP343, MIR222, GNAS-AS1, GDF10, IAPP, SPDYE5, RAB6D, BECN1, OR1Q1, RN7SL225P, KCNK18, MRPS36P4, DRC5, HMGA1P6,
SUZ12, NR2E1, TMEM212-AS1, RNU6-819P, MIR548F2, RN7SL782P, RNU6-828P, BEAN1-AS1, UBR3, CNMD, RPL10P18, CPNE4, EGFR, RNF103-CHMP3, GAL3ST3, PRSS3P4, GAPDHP16, ATP5MC1P7, ZNF561-AS1, PRH2, PFKFB4, GTF2IP23, LINC02505, DPRXP5, HRH2,
LARP4P, BCAS2P1, MIR3122, ZNF431, PGPEP1L, OR5BH1P, RNU6-91P, RNU2-18P, ZNF560, ANKRD50, ZFP28, MIR655, OR7A10, SRRM2, ZNF761, MTND1P3, EIF3FP3, HNRNPA1P73, LINC01087, UPK3BP1, MPV17L, MTND4P21, ARPC3P1, ETS2, MIR491,
NPY1R, LINC00028, RNU6-762P, RPL21P4, LINC01678, UBR4, LINC01792, MIR4671, GPR143, TCERG1, DNAJA1P1, RPL23AP50, MIR4269, TOMM20P2, SLC6A19, RNA5SP303, RIPK2, GBA1LP, CASC17, RRP15, ISX, HAAO, RNU4-90P, PPP1R2P10, MTND5P1,
EEF1B2P4, PYY, RNU6-951P, ZBTB8OSP1, ZNF299P, MTND5P26, RPS26P34, SDHDP6, NPIPB4, LINC02478, RNU2-58P, RNU4-24P, RN7SL618P, SLC9B2, SLC7A11, CCDC83, MTCL2, MIR3140, RPL7P24, TCP10L, LINC02010, LINC00676, LINC01416, PRPF8, PPIAP34,
RNU6-1010P, SAMSN1, PI16, RNU2-29P, RN7SL478P, RNA5SP507, MIR1285-2, RN7SKP149, ECT2, OR9Q2, MIR215, MIR6895, LINC02033, ZFHX3, RN7SL660P, FARSB, RPS27AP16, PCGF5, H4C10P, ATP13A3, ATF3, ITGA10, CDC42P5, MIPEPP3, RNU6-1056P,
CAPN13, NSUN2, SH3GL1P2, NAP1L3, MIR182, RNU6-855P, RNY4P25, LSM1P1, AGO2, TMEM125, SOST, HUWE1, CYCSP46, AKAP17BP, B4GALT1, MIR548N, SNX14, RPL36AP6, CREB5, ENPP7P14, SNAP91, ASAH2, LRRK1, NORAD, NOC3L,
LINC02479, RPS4XP11, SRRM1, AKR1B15, HMGA1P3, NAV2-AS5, RN7SL581P, RNF138P1, PNKDP1, POM121L1P, DPH7, POTEA, RPS27P16, TPT1P14, NEAT1, NPHS1, MIR4768, MORF4L1P4, UPF3AP1, MIR1229, TPR, GTF3C1, RPL26P9, MBL2, RNA5SP166,
C9, DGCR5, SACS-AS1, FLNC-AS1, LILRB2, RNU7-160P, CCK, HEYL, HSP90AA1, GOLM2, CYP2F1, NDUFAF4P1, YWHAZP7, RNU6-28P, PMS2P2, PNLDC1, LINC02310, RN7SL402P, LINC01998, PYROXD1, ANKRD20A2P, SFRP4, AMD1P2, IMPA1P1, EMID1,
MIR601, MIR4435-2HG, PPIAP81, EFL1P1, ANKRD20A17P, FABP4, SPATA41, UQCRHP3, COX4I1P2, TMCC1, HMGB3P2, SMAD1-AS2, MIR3163, CHML, RC3H1, ACOT6, LINC00566, MIR548AN, AKAP9, QNG1, RNU7-186P, TANC2, ITIH6, ARHGAP26, SASH1,
PDCL3P6, ADARB1, USP50, MIR4266, SLC16A1P1, PKHD1L1, SPTAN1, LAYN, RPS26P39, HSPE1P9, EPGN, CAP1, BIRC3, RPL21P32, CASC19, ECPAS, RN7SL733P, MIR503, LINC01845, RNU4-88P, RN7SL283P, RNU6-323P, RN7SL388P, NME5, USP34,
AGMO, LOX, C1QTNF9, WWTR1, SNX25P1, NPY6RP, MIR3909, MIR4646, GLULP3, RPL35AP21, TMEM43, NDUFB4P8, ATP5MGL, RNU6-1306P, MIR6821, LINC01361, NFIL3, NUTF2P6, LINC02096, PPP1R13L, TPD52L2, SLC17A7, VPS13C, CEP95, ZFX-AS1,
MAFG, PRXL2AP1, PSMD11, DCAF13P2, UMODL1, ABCF2P1, CERS5, EPAS1, IL19, PARP4P3, RNU6-19P, MARCOL, PRKCQ, SALRNA1, RN7SL156P, MT-TT, RN7SKP264, KRT85, EMC1, SUPT4H1P1, ZNF602P, CA8, UBLCP1, MTND4LP7, RNA5SP268,
ZBTB11, LINC02428, EIF4A2P4, ABCC2, RN7SL208P, MTRR, GDA, MAB21L2, CCDC187, LINC02194, ESRP1, RNU6-577P, OASL, ZFP92, RNU6-670P, IQGAP3, PSMC1P11, POGK, MIR4637

Genes that go down (353):
RNU2-25P, MYH4, MIR545, RNU6-1201P, RN7SKP100, CD300C, STX16-NPEPL1, LARS2-AS1, ZCCHC3, SMCO2, PRDX5, SLC35B2, RPL30P3, SNORD116-12, RNF26, HSPE1P28, MIR149, MTND5P14, PPL, FTH1P9, RNU6-291P, SMARCA5-AS1, SUPT16H, TMSB4X, PHEX-AS1,
PPIC, MOB1A, TMC3-AS1, ATP1B1, ADCY6, LAPTM4BP1, LINC02285, MAX, VAMP3, PRPS1L1, CHRM1, RPS10P28, RN7SL318P, PKD1L1-AS1, DNAH2, HAVCR1, EPHB6, APOC4, ART1, RPS15, LINC01744, LMAN1L, VENTXP6, WDR82, RNU7-59P,
ENHO, ZSWIM5P2, OR52U1P, FOXI3, RNA5SP62, AP2M1, MYZAP, NOLC1, RNU6-331P, SNRPCP6, MIR3613, DDC, SETP11, PTMS, TSPAN3, LINC01763, RN7SL441P, TNFRSF4, GALNT1, KLRC4-KLRK1, RBPMS2, RNU6ATAC27P, RPS20P1, TLE5, ZNF622,
PLEKHG7, MIR4668, LINC02515, LINC00972, TNF, SRP72, RNU6-550P, CHMP5, CA2, METAP1D, CATSPER1, SCD, MIR125B1, MIR6827, CACNA2D3, RPL11, PLA2R1, TRPV2, ZBED2, KRT8P26, ARHGEF19, KRT8P35, SUMO1P2, LTA, C1QTNF6,
RPS26P13, RBM8B, LINC01768, DHX8, CCT7P2, CD79B, NUPR2, RNU1-98P, LINC02519, RNA5SP241, OR51I2, SHISA2, LINC01844, CDH16, CHRM4, MIR4803, ATP5MC2, THY1, SURF6, MAST4-AS1, DCBLD2, TBX18, PON1, RNU6-46P, CEACAMP10,
RASGRP2, RNA5SP372, SUB1P3, POLD2P1, ARSJ, RNU6-142P, MIR623, SEC23A, GORASP1, RNU6-858P, AMY2B, RNU1-56P, MAB21L3, S100A8, IL13RA2, MEAF6P1, IL17RD, RNY3P1, IFRD2, ADRB3, FOXN1, ARHGAP27P1-BPTFP1-KPNA2P3, MYL6, MT-TC, SYS1-DBNDD2,
KPTN, RPL21P133, LINC01956, CDH24, MIR548A3, RNU6-262P, MIR26A2, CYB561, CD24, RNU6-613P, BTN3A2, MAF, RPL31P59, ENPP7P1, METTL24, SYNPR, DIABLO, MTMR7, GPR137, OR5K1, LAMC1, SEMA3B, MT-ND6, TGIF2, ADAM19,
EMC3, CCDC85A, OR6B2, GPR62, ZNF419, PIP, ZNF583, AARS1, FAM237B, GNAS, RNU4-4P, RNA5SP88, CBY1, LINC01480, OR7E158P, RPL30P12, SNORD113-1, AWAT2, THRB, LINC02219, GBP2, NDUFB9P2, ZNF679, MFSD2B, FOXP4,
RNU6-608P, MCM3, OR5BK1P, GZMB, MT-TS1, R3HDML, LINC01229, RN7SL417P, OR10AD1, GUCA1B, CNIH4, LCE3D, LINC02022, MIR196A2, UBTFL8, GINM1, NR4A2, RNA5SP143, NRBP2, C1orf87, NUDT16, MIR6075, GOLGA6L2, SNORD65B, COX6B1P5,
NHP2, MIR4730, ALDH1A1, SNORD112, RNU4-13P, SYCE3, NRBP1, NEURL3, CDSN, ZNF831, HMGB1P15, SPDYE12, PPIA, PTMA, GCNT2P1, ALDOB, KLHL41, RNA5SP193, CSNK1A1L, RN7SL297P, LINC01170, OR2S2, KCNA4, UBE2NL, ST13P16,
COX6CP16, TGFBR2, MGAT3, FOXO6, TAGLN2, MIR2909, TPRG1L, DYNLL2, SUCNR1, RNU6-1088P, MIR4254, PRR13P3, HMGB2, MAGEB17, H3-3A, ATP5MJ, PIN4, RAB28, POLD2, MARCKS, ADAM21P1, MIR6749, RPS15AP12, OR2L3, PHB1,
NAP1L2, CD300LG, RN7SL635P, MMP12, ATP5ME, ERLIN1, IFT74-AS1, IL10, RN7SL697P, UBE2N, SPDYE21, MIR32, GRM7-AS2, LOC102723451, CD63, ITGA5, LINC02100, EQTN, RTN4, INSM2, RNU7-171P, SNX29P1, CPED1, TBC1D9, GABARAP,
KREMEN2, ARMCX1, SLC39A7, ALOX15, PPT1, DMAC1, HMGN2P20, LINC01520, MEIOSIN, NPSR1, PLBD1-AS1, EI24, LRRC9, H4C3, FOXD4, ATG5, RN7SKP235, SERPINE1, GIPC1, OR9N1P, M6PR, HMGB1P18, NUCB1, TUBBP8, RPS6KA2,
HSD17B8, MIR4322, EPHA8, ATP5MC1P5, RPL5, KRT8P28, MVB12B, MIR6509, UGT3A1, SNORA74C-2, PAQR9, LINC00640, RNU6-416P, SNORA69, PARM1, COX6A1, EEF1GP7, FIS1, CCDST, VGLL2, BBC3, BCLAF1P1, MIR2276, LINC02554, NCDN,
SLC39A9, SYT8, SOSTDC1

Experiment: NORAD experiment 215
